Set: CPC014 MCF7 24H-hy-11001-10.0
Species: Homo sapiens
Database: Enrichr library LINCS L1000 Chem Pert
Set type: genes differentially expressed after treatment with a drug or compound
Resource: https://clue.io/

Up-regulated or higher (139):
- ASAP2 (ArfGAP with SH3 domain, ankyrin repeat and PH domain 2)
- PCMT1 (protein-L-isoaspartate (D-aspartate) O-methyltransferase)
- RTN3 (reticulon 3)
- ZNF512B (zinc finger protein 512B)
- ITGB4 (integrin subunit beta 4)
- ING1 (inhibitor of growth family member 1)
- ENTPD4 (ectonucleoside triphosphate diphosphohydrolase 4)
- KCND3 (potassium voltage-gated channel subfamily D member 3)
- IFT122 (intraflagellar transport 122)
- TGFB2 (transforming growth factor beta 2)
- CEP68 (centrosomal protein 68)
- HNRNPA3 (heterogeneous nuclear ribonucleoprotein A3)
- CLU (clusterin)
- ATP6V0A1 (ATPase H+ transporting V0 subunit a1)
- FOXM1 (forkhead box M1)
- NOS2 (nitric oxide synthase 2)
- COX7C (cytochrome c oxidase subunit 7C)
- MIA2 (MIA SH3 domain ER export factor 2)
- COCH (cochlin)
- MPP3 (MAGUK p55 scaffold protein 3)
- HUNK (hormonally up-regulated Neu-associated kinase)
- CLEC10A (C-type lectin domain containing 10A)
- KIRREL1 (kirre like nephrin family adhesion molecule 1)
- HUS1 (HUS1 checkpoint clamp component)
- NRXN2 (neurexin 2)
- TALDO1 (transaldolase 1)
- PRPF18 (pre-mRNA processing factor 18)
- CARD8 (caspase recruitment domain family member 8)
- CNPPD1 (cyclin Pas1/PHO80 domain containing 1)
- PRDM9 (PR/SET domain 9)
- PTMA (prothymosin alpha)
- CALU (calumenin)
- HACL2 (2-hydroxyacyl-CoA lyase 2)
- P2RY2 (purinergic receptor P2Y2)
- ID4 (inhibitor of DNA binding 4)
- INF2 (inverted formin 2)
- PPAN (peter pan homolog)
- LOX (lysyl oxidase)
- LOC145678
- MAP4K5 (mitogen-activated protein kinase kinase kinase kinase 5)
- ZWILCH (zwilch kinetochore protein)
- FAM234B (family with sequence similarity 234 member B)
- NBR1 (NBR1 autophagy cargo receptor)
- KLHL20 (kelch like family member 20)
- LDLRAP1 (low density lipoprotein receptor adaptor protein 1)
- PIP4K2A (phosphatidylinositol-5-phosphate 4-kinase type 2 alpha)
- CAPG (capping actin protein, gelsolin like)
- TANC2 (tetratricopeptide repeat, ankyrin repeat and coiled-coil containing 2)
- ZNF329 (zinc finger protein 329)
- LMF2 (lipase maturation factor 2)
- HTR3A (5-hydroxytryptamine receptor 3A)
- PRDM5 (PR/SET domain 5)
- NEU2 (neuraminidase 2)
- ERBIN (erbb2 interacting protein)
- IFT81 (intraflagellar transport 81)
- KDELR2 (KDEL endoplasmic reticulum protein retention receptor 2)
- MTCL1 (microtubule crosslinking factor 1)
- SLCO5A1 (solute carrier organic anion transporter family member 5A1)
- ZWINT (ZW10 interacting kinetochore protein)
- ENSA (endosulfine alpha)
- TGM5 (transglutaminase 5)
- DDB2 (damage specific DNA binding protein 2)
- IL22RA1 (interleukin 22 receptor subunit alpha 1)
- GYG2 (glycogenin 2)
- COL16A1 (collagen type XVI alpha 1 chain)
- MAPRE3 (microtubule associated protein RP/EB family member 3)
- KCNJ3 (potassium inwardly rectifying channel subfamily J member 3)
- MAP3K3 (mitogen-activated protein kinase kinase kinase 3)
- KCNMA1 (potassium calcium-activated channel subfamily M alpha 1)
- ITGA2B (integrin subunit alpha 2b)
- IFNW1 (interferon omega 1)
- OPRPN (opiorphin prepropeptide)
- RBCK1 (RANBP2-type and C3HC4-type zinc finger containing 1)
- IDH3A (isocitrate dehydrogenase (NAD(+)) 3 catalytic subunit alpha)
- ZBTB24 (zinc finger and BTB domain containing 24)
- MIS18A (MIS18 kinetochore protein A)
- NR0B1 (nuclear receptor subfamily 0 group B member 1)
- LHCGR (luteinizing hormone/choriogonadotropin receptor)
- HEXB (hexosaminidase subunit beta)
- CCND2 (cyclin D2)
- CCL17 (C-C motif chemokine ligand 17)
- CLCNKB (chloride voltage-gated channel Kb)
- SHTN1 (shootin 1)
- ACAA2 (acetyl-CoA acyltransferase 2)
- ASMTL (acetylserotonin O-methyltransferase like)
- ART3 (ADP-ribosyltransferase 3 (inactive))
- PNOC (prepronociceptin)
- NOTCH2 (notch receptor 2)
- NTRK2 (neurotrophic receptor tyrosine kinase 2)
- JUN (Jun proto-oncogene, AP-1 transcription factor subunit)
- FGFR3 (fibroblast growth factor receptor 3)
- DDX28 (DEAD-box helicase 28)
- DTX2 (deltex E3 ubiquitin ligase 2)
- IDH3G (isocitrate dehydrogenase (NAD(+)) 3 non-catalytic subunit gamma)
- PPIA (peptidylprolyl isomerase A)
- KCTD7 (potassium channel tetramerization domain containing 7)
- COPZ1 (coat protein complex I subunit zeta 1)
- POU3F2 (POU class 3 homeobox 2)
- AGER (advanced glycosylation end-product specific receptor)
- HTR5A (5-hydroxytryptamine receptor 5A)
- IDH3B (isocitrate dehydrogenase (NAD(+)) 3 non-catalytic subunit beta)
- MT1G (metallothionein 1G)
- APOA1 (apolipoprotein A1)
- ARHGDIA (Rho GDP dissociation inhibitor alpha)
- CYP1A2 (cytochrome P450 family 1 subfamily A member 2)
- KAT8 (lysine acetyltransferase 8)
- NRP1 (neuropilin 1)
- HAVCR1 (hepatitis A virus cellular receptor 1)
- SYNRG (synergin gamma)
- NR4A2 (nuclear receptor subfamily 4 group A member 2)
- AASS (aminoadipate-semialdehyde synthase)
- PPFIBP2 (PPFIB scaffold protein 2)
- ULK2 (unc-51 like autophagy activating kinase 2)
- PPP1R9A (protein phosphatase 1 regulatory subunit 9A)
- NCR3 (natural cytotoxicity triggering receptor 3)
- P2RY14 (purinergic receptor P2Y14)
- CNMD (chondromodulin)
- PPP6R1 (protein phosphatase 6 regulatory subunit 1)
- EIF3J (eukaryotic translation initiation factor 3 subunit J)
- NOX4 (NADPH oxidase 4)
- HBB (hemoglobin subunit beta)
- HSPG2 (heparan sulfate proteoglycan 2)
- WFDC8 (WAP four-disulfide core domain 8)
- ENDOU (endonuclease, poly(U) specific)
- ARHGAP22 (Rho GTPase activating protein 22)
- PPP2R5D (protein phosphatase 2 regulatory subunit B'delta)
- ATXN10 (ataxin 10)
- DTNA (dystrobrevin alpha)
- CDC14A (cell division cycle 14A)
- MEIS3P1 (Meis homeobox 3 pseudogene 1)
- TEAD3 (TEA domain transcription factor 3)
- ZFAND5 (zinc finger AN1-type containing 5)
- NOP14-AS1 (NOP14 antisense RNA 1)
- HAX1 (HCLS1 associated protein X-1)
- ARHGAP19 (Rho GTPase activating protein 19)
- TBC1D1 (TBC1 domain family member 1)
- ZXDB (zinc finger X-linked duplicated B)
- KCNQ2 (potassium voltage-gated channel subfamily Q member 2)
- ABCF2 (ATP binding cassette subfamily F member 2)

Down-regulated or lower (166):
AASDHPPT, ADAM10, AGK, AKR1C1, ALDH6A1, ALDH9A1, ALDOA, ALDOC, ANKRD36BP2, ANXA11, ANXA5, APBB2, APOC4, ARAP2, ARHGAP25, ARHGAP28, ARIH2, ASAH1, ASB1, ASGR2, ASIC3, ASMT, ATP2C1, ATXN7L1, AUH,
B3GALT1, B3GNT1, BABAM2, BAD, BASP1, BCAT2, BECN1, BLK, BLNK, BLOC1S1, BMP7, BMS1, BRCA2, C2CD2, CA12, CACNA1I, CADM4, CALM1, CAPNS1, CAPRIN1, CASP10, CASP3, CCDC33, CCDC40, CCHCR1,
CCL5, CCNT2, CD3G, CD4, CD6, CD7, CD86, CDK9, CEP112, CES3, CGGBP1, CHD3, CHIC2, CHMP6, CHRNG, CIAO3, CLCN7, CLDN11, CLEC1B, CNOT4, CNTLN, COPB2, CORO1A, CRK, CRY1,
CRYZ, CYP20A1, DAXX, DBP, DCP1A, DDR2, DDX19A, DECR1, DEGS1, DENND3, DENR, DNAH17, DNAJA3, DNAJC1, DNAJC4, DSG2, DSP, DUSP3, EGFR, EHMT1, ELAVL1, ELF5, ELK4, EML3, ERAP1,
ESRRA, EVX1, FAM184A, FBRS, FBXO11, FBXW7, FKBP4, GATA4, GBE1, GFER, GNAS, GNPDA1, GOT1, GPD2, GPR161, GPR65, GPRC5B, H2BC9, HAND2, HESX1, HFE, HNRNPH2, HROB, HSPH1, HTR3B,
ICAM3, INPP1, IQGAP1, JADE2, JMJD6, LAGE3, LIPA, LSR, MELK, MNAT1, MYL9, NNT, POLR1HASP, POP4, PPAT, PRB1, PRDX6, RAB27A, RAB3GAP1, RPL39L, RPN1, SGCB, SMNDC1, SORBS3, STAT5B,
TBP, TFDP1, TMCO1, TMEM97, TRAPPC6A, USP14, UTP25, YJU2, ZC2HC1C, ZNF586, ZNF839, ZNF84, ZNF93, ZNHIT1, ZP2, ZPBP
